Organism: Mus musculus
Source: Enrichr library Gene Perturbations from GEO
Set type: genes differentially expressed after knockdown, knockout, mutation or overexpression of the named gene
Resource: http://www.ncbi.nlm.nih.gov/geo/

Up-regulated or higher (284):
2300002M23Rik 4930449I24Rik 4930474M22Rik A2m A430093F15Rik Adam1b Adh1 Dao Apoc4 Arhgef16 Arhgef33 Art1 Dok1 Art5 B930036N10Rik Baiap2l2 Btbd9 C1ra C1s1 Ca1 Ca3 Ca8 Calb2 Cpb1 Catsperz
Cblc Cbln1 Cbln3 Ccl9 Ccnb1ip1 Cd274 Cdhr1 Cep76 Cidea Clca1 Cldn34b3 Cldn5 Cnpy1 Cpa6 Csdc2 Csprs Cst5 Cyp11a1 Cyp2a5 Cyp2c66 Cyp2g1 D030028M11Rik Dach2 Dbil5 Dcpp1
Dcpp3 Defb34 Dlx1 Dlx2 Doc2g Duoxa2 Edn2 Egf Eif1ad15 Eif1ad7 En2 Eomes Erdr1x F2rl3 Fabp7 Fat2 Fetub Ffar1 Fgf16 Foxi3 Frmd7 Frzb G530011O06Rik Gabra6 Gcg
Gdpd4 Gh Glo1 Gm10069 Gm10398 Gm10505 Gm10620 Gm14812 Gm1549 Gm20806 Gm20809 Gm20815 Gm20854 Gm20865 Gm5901 Gm8884 Gng4 Gpr141 Gpr152 Grm4 Gsdmcl-ps Gstk1 H2-M10.5 H2-M3 H2-T3
H2ac6 Hand2 Hbq1b Hic1 Hlx Hoxb5 Hoxc5 Hoxd4 Hsd17b6 Htr3b Ide Ifit1 Ifitm3 Ifnl3 Ihh Il16 Il1bos Ins1 Insl6 Insyn2b Irgc Islr Jhy Kbtbd6 Kcnj13
Khdc3 Klk7 Krt26 Krt72 Krtap10-10 Krtap4-26 Krtap5-2 Lelp1 Lgr5 Lgr6 LOC637260 Lpin3 Lrat Lrrc30 Lrrc55 Ly6g6f Lypd2 Mamdc4 Meis1 Mela Mid1 Mir130a Mir150 Mir224 Mir351
Mlph Mrgprb5 Mrps21 Ms4a15 Muc20 Mybpc1 Myo16 Ndnf Neil3 Neurod1 Npffr2 Npy4r Nrep Nudt10 Oasl2 Olfr908 Omp Opn4 Or10d1b Or10j3b Or2a5 Or2ag17 Or2aj4 Or2ak5 Or2c1
Or4a27 Or4b1c Or4f57 Or4k35 Or4x13 Or51h5 Or51s1 Or52ab2 Or52ae9 Or52e8b Or52n20 Or52p1 Or52s1b Or56b1 Or5g29 Or5m11 Or5p63 Or5w10 Or6b13 Or6c8 Or6d12 Or6k4 Or8d1b Or8h9 Or8u8
Or9q2 Otol1 Otop2 Otud6a Pate11 Pate5 Pbk Pbx3 Pcbp3 Pcdhb1 Pcp2 Pilrb2 Pla2g2c Pou2af1 Ppp1r17 Prdx6b Prl Prl2c3 Prokr2 Prss3 Prss51 Ptx3 Rab17 Rbm3os Rdh7
Rnf213 Rnf225 Rpl10l Rrad Rtp4 S100a5 Scgb1c1 Scgn Sec31b Serpinb6b Skor1 Slc22a16 Slc43a1 Slc51b Sly Smim33 Smtnl2 Snora44 Snora74a Snorc Sp7 Sp8 Spata31d1d Spo11 Ssty2
Stat1 Stfa1 Stoml3 Stxbp1 Styk1 Styxl2 Synpo2l Tbx21 Teddm3 Tfap2b Tgif2 Tgtp1 Th Timcc Tlr8 Tmem182 Tnnt3 Tnp1 Trim34a Tuba3a Tuba8 Usp43 Vmn1r111 Vmn1r132 Vmn1r139
Vmn1r148 Vmn1r202 Vpreb1a Wfdc5 Zfp521 Zfp709 Zic1 Zic2 Zyg11a

Down-regulated or lower (316):
Fancm, Or5p50, Mir222, Cage1, S100a9, Senp8, Or9m1b, Retnlg, Snord14e, Pcdhb20, Tent5c, Prlr, Fahd1, Crisp1, Mir665, Nxph1, Mir495, Rbm12b2, Fibp, Nop58, Pisd-ps3, Tuba3b, Mir350, Apol10a, Snord37,
Vmn1r58, Fos, Or2l13, Tmem100, Thsd7a, Hba-a1, Xlr4c, Or51q1c, Zfp85, Cela3a, Or8g18, Gadd45b, 6330407A03Rik, Vmn2r1, Etnppl, Tmem267, Xkrx, Nemp1, Dnaaf11, Mir300, AI747448, 2410024N13Rik, Trim39, Btg2, Cd200l1,
Zfp1008, Dsel, Inhbe, Cxcr2, Mir127, Mir376a, Mirlet7c-1, Nscme3l, Zfp810, Rbm48, Svs3a, Enkur, Coxfa4, Daw1, Apool, Or13p10, A130014H13Rik, Brca2, Tas2r104, Wdr93, Kcnj14, Mir485, Hbb-b1, Trim30e-ps1, Mospd1,
Mirlet7f-1, Platr25, Dtl, Cfap210, 5930403N24Rik, Or8b4, Samtor, Il1r1, Loricrin, Gm9927, Gm10754, Mir30b, HPVC-PS, H2ap, Btnl2, Klk1b24, Mir99ahg, Pom121l2, Ccn1, Il2rg, Zfp326, AB010352, Hdx, Or6c203, Atad5,
Or2ag20, Ift70b, Capza3, 4930550C14Rik, Lncpint, Snord87, Gm6937, Gm5589, Xpc, Snord47, Mir329, Or4k50, Mir491, Rian, Slc4a1, A230006K03Rik, D130050E23Rik, Pcdhb12, Uggt2, 9430025C20Rik, Gm12271, LOC100038422, Or5m3b, Ppp3r2, Mir340,
Zfp711, Zfp354a, Clec4a4, 9330155M09Rik, Mir181a-1, F830001A07Rik, Mir99a, Hfm1, Cd59b, Zfp947, Snord14d, Trmt11, Gm13629, Mir181b-1, Or10d4b, BC051142, Or10ak14, Adora2a, Or11g27, Krtdap, Mir369, Cirbp, Npas4, Mir680-2, Zfp975,
Mir543, 4931414P19Rik, Mir30e, Ciart, Bex4, Gstm6, Gm9911, Haus6, Mir496a, Jade3, Pnet-ps, Zfp426, Zfp36l1, Mir381, Mir488, Vaultrc5, Casp12, Mageb16-ps1, Gypa, Snora20, Mir668, Zfp455, Klk1b11, Vcf2, Lhx5,
Mypn, Onecut1, Alas2, Avp, Ugt2b36, Nlrp3, GM10850, Ifit1bl2, Mir708, Spa17, Fam228b, 4930466F19Rik, Mir154, Scn2a, E330037G11Rik, Fktn, Mir323, Tex12, LOC100505155, AF357355, Gm16497, Nexn, Tmem273, Gjc1, Acaa1b,
Gdap10, Nudcd2, Fhl5, Smim30, Dipk2b, Mir376b, Ccdc121rt2, Zfp459, Itgax, Zar1l, Gm4924, C030005K15Rik, Tonsl, Scn3a, Mir218-1, Mir203, Mir541, Mir379, Krabd5, Mir505, Mir380, Leng8, Mir487b, Mir384, Tnc,
Zkscan16, Gm10048, Phf14, Zkscan2, Mirlet7e, Pramel19, Mir216a, Rrs1, Pcdhb9, Armcx5, Zmat1, Rad9b, Il1rapl2, Foxp2, Ctsk, Mir128-1, Ppbp, Amy1, Noxred1, Gpr85, Adck1, Bbof1, Prkn, Lsm5, Plag1,
Mplkip, Lcn2, Gm5150, Cd55b, Mir186, H2al2b, Mir192, Or9k2b, Srsf5, Gm16498, Snora75, Cyp2ab1, Klk5, Xlr3b, Mir411, Ngp, Snora70, Rgs13, BC031361, 7120432I05Rik, Mir135a-2, Or2d2b, A530021J07Rik, Mir409, Or4c125,
Ccne2, Mir690, Mir137, Snord38a, Capn11, S100a8, Rgs9, Or5k1b, F630048H11Rik, Or10a3n, Hbb-bt, Tmsb15a, 1110006O24Rik, Pla2g4e, Snord73b, Ahsp, Snord58b, 9530091C08Rik, Mir325, Snord85, Adam1a, Tmem168, Tmem106b, Mir421, Snord95,
Slc25a37, Lrrk2, D7Ertd443e, D230041D01Rik, Filip1, Gm4787, Or52ab7, 5830417I10Rik, Mir29b-2, Or2ag1, 1700086D15Rik, Dus4l, Igkv4-55, Chil3, Or5ac19, Or51m1

Set: Glo1 OE mouse GSE36819 sample 573
Study: GSE36819
